# Otamixaban

Organism: Homo sapiens
Source: Enrichr library LINCS L1000 Chem Pert Consensus Sigs
Set type: genes differentially expressed after treatment with a drug or compound
Resource: https://maayanlab.cloud/sigcom-lincs/#/Download

Up-regulated or higher (244):
ABCC5, ACE2, ACOT9, ACTA2, ADD3, AKTIP, ALDH1A1, ALDH2, ALDH3B1, ALDH4A1, ANXA3, AOC1, AP1S2, AREG, ATF3, AURKB, B3GNT2, BAMBI, BBOX1, BCL2A1, BDNF, BIK, BMX, C5AR1, CAMP,
CAPN1, CAV2, CAVIN2, CCN2, CD2, CD52, CD69, CD9, CDC42, CDH3, CEACAM6, CEACAM8, CEP55, CETN2, CFLAR, CHI3L1, CIAO3, CKS2, CLEC11A, COL1A2, COL5A1, COL5A2, COX7B, CRABP2, CRNN,
CST7, CXADR, CXCL8, CXCL9, CYCS, CYP24A1, DACH1, DCK, DHRS3, DIRAS3, DKK1, DNAJC9, DPEP1, DUSP2, E2F2, EFEMP1, ENC1, EZR, FABP7, FAM111A, FAM171A1, FBP1, FERMT1, FKBP14, FLG,
FPR1, FXYD2, GALNT1, GASK1B, GBE1, GCA, GEM, GGCT, GIMAP4, GJA1, GPC4, GPRC5A, GSTP1, GTPBP8, GYPC, HMGN4, HOPX, HSDL2, ID1, ID3, ID4, IDH2, IDI1, IFIT5, IGLL1,
IL13RA2, IL2RG, IMPA2, ITGA6, ITGBL1, KCNJ15, KCNJ16, KLF2, KLK6, KLK7, KRT1, KRT81, LAGE3, LAMP3, LCN2, LGALS2, LHFPL2, LILRA2, LRRC15, LRRC17, LSM5, LTA4H, MALL, MAPKAPK5, MDFIC,
ME1, METRN, MGAM, MICA, MLF1, MMP12, MPO, MRPS16, MRPS33, MRS2, MSLN, MSMO1, MSRB1, MYCL, MYLK, MYO5C, MYO6, NEBL, NEDD4, NEDD9, NINJ2, NIP7, NME4, NMU, NOX4,
NPC2, NPR3, NQO1, NQO2, NR3C1, NRP1, NSL1, NUDT21, NUDT4, NUSAP1, ODC1, OLFM4, PADI4, PDE4D, PDP1, PDZK1IP1, PI3, PLBD1, PLN, PLSCR4, POLE3, POLR2G, POLR2L, PPP1R3C, PRG2,
PRPF4, PSPH, PTP4A1, PTX3, QPCT, RAB23, RAD23B, RBP1, RCN2, REEP5, RFK, RGS1, RHCG, RHOB, RHOBTB1, RPL39L, S100A10, S100A12, S100A2, S100A7, S100P, SAT1, SCD, SCEL, SERPINB1,
SERPINB4, SERPINB9, SFRP4, SIRT5, SLC16A4, SLC17A3, SLC37A4, SLC47A1, SLC7A11, SLC7A7, SLCO1B3, SMIM8, SNRPG, SPINT2, SPP1, SRC, SRGN, SSBP2, STEAP1, SULF1, SULT1C2, SVIL, TGFBR2, TIMM8B, TM4SF1,
TM4SF20, TMEM106B, TMEM14B, TMOD3, TNFAIP3, TNFRSF12A, TREM1, TRIM16, TSPAN4, TUBB2A, TWSG1, TXNDC9, TYRP1, UCHL1, VAMP5, VAPA, VBP1, WASHC3, ZSCAN31

Down-regulated or lower (246):
PROM1, LITAF, SLC2A1, CP, SUSD4, SNAI2, ADCY9, STAT6, KRT14, ENPP2, PPP1R1A, FKBP4, C3, CASP3, CHGB, XAF1, PEG3, NCALD, PLCB4, EEF1A2, PLXND1, CXCL12, RBM34, NIT1, ELAC2,
RGS5, CFD, TENT5A, XYLT1, SERPINA5, NPY1R, DGKA, AQP3, CRABP1, ASS1, RAP1GAP2, ADCY1, UCP2, AKR1C1, TSPAN13, AKR1C2, BEX1, STAR, CELSR1, NES, SERPINA3, GABRE, NDUFS2, OSBPL10, NID1,
TENT4A, ADAM28, SCGB2A1, APLP2, SHC1, TNNI2, ITGA7, EIF1AY, MB, IL17RB, STK10, MT1M, TFF1, SERPINA1, TNNT1, PRDX2, L1CAM, KRT23, APOD, PNN, PFKFB3, STMN2, COQ8A, GOLGA8H, NLGN4X,
TARP, RNASET2, BST2, RUNX3, TCF7L1, GRIA2, ARNT2, GPC3, CASP2, SLC30A1, NPDC1, RET, CD40, ADRB2, DMD, MGLL, HSD17B2, ATP2A2, HOMER3, DSC2, UGT2B15, NBPF10, CLEC3B, AGTR1, TXNIP,
GPNMB, CYBA, ANO1, CFH, OLFM1, MAGEA3, SNAP25, PDZD2, COL15A1, CLU, SCUBE2, C4BPA, INA, INPP5A, RCAN2, FUT1, IGF2BP3, FXYD3, MAN2A1, SDC2, RTN2, SCGB1A1, KCND3, CADM1, CEACAM1,
SLCO4A1, MAGEA12, MT1X, WASL, CDIPT, TRPS1, OBSL1, CREB3L2, MSMB, REEP1, SCGB1D2, TPBG, CES1, ACKR3, ACTA1, RHOBTB3, KLHL41, LY6E, ABAT, PIEZO2, SEZ6L2, ISL1, GRK5, PCDH17, SCG2,
IKZF1, UGT2B17, DUSP7, PGBD5, KCNK3, LGALS3BP, RPS6KA5, ASPH, KIF5B, SEMA3G, TGFBR3, MYL1, FGFR2, MAF, SUV39H1, PTPRN2, MMP2, BRD4, SCGN, ADH1C, TRAF3, HOMER2, DST, ACADVL, GABRP,
SCGB2A2, HSPA4, GLA, PIP, EIF5A, SOCS2, PLXNB2, TTN, TLE1, PDE2A, SERPINF1, HEY1, UGT2B28, MYBPC1, PTHLH, DNM1L, LPCAT4, SETBP1, LRRFIP1, CHN2, KDM5D, PIM1, SLC29A1, PYCARD, GOLGA8A,
DPP4, DLK1, SLC75A1, INSM1, SLC26A2, EXT1, NCOA2, TCN1, ARHGEF40, RTN1, TGFBI, ENPP1, AZGP1, CD36, CAPRIN2, ZNF395, PLIN2, SV2B, RAMP3, TSPAN7, CA2, ADRA2A, CHST1, SERPINA6, OPN3,
ITIH5, TF, GREM1, RAD23A, ADH1B, NEFM, SELENOP, RND3, FHL1, PAFAH1B1, RETREG2, MUC5B, LPCAT1, DEPTOR, TIAM1, CDK5RAP3, P2RX5, HMGCS2, CHGA, SLC20A1, HK2
